Berberine (chloride hydrate)_RPMI-7951
Homo sapiens, Harmonizome dataset Tahoe Therapeutics Tahoe 100M Perturbation Atlas

Berberine (chloride hydrate) perturbation in RPMI-7951 cell line (Tahoe Therapeutics)

Set type: drug perturbation
Association: gene-drug perturbation associations by differential expression of gene following drug perturbation
Measurement: gene expression by RNA-seq

Increased expression (100):
HSP90B1, KCNMA1, HSPA5, IGFBP3, PSD3, VIM, MMP12, CEMIP, ITPR1, CXCL8, MAGI2, GBE1, FAM20C, UBC, EML5, AHNAK, SPTBN1, AGAP1, FHIT, GRB10, FTH1, TENT5A, HLA-E, ABCA1, ARL4C,
JUN, HDAC9, TMEM178B, CADM1, ATM, PPP1R15A, JARID2, CDH13, LDHA, SOD2, EEF2, SPDYA, DIP2C, RND3, LHFPL2, PDIA3, FNIP1, MYO9A, FBXO32, HMGA2, AKAP12, CAMTA1, AGBL1, LTBP1, PARP14,
CD109, IFI44L, ZC3H12C, SMYD3, LYST, VPS13C, PLEKHA4, EGFR, TIMP3, IMMP2L, MYO1E, COL7A1, PDE10A, SQSTM1, GFPT1, LPCAT2, MTHFD1L, KDM5B, RABGEF1, AFF3, BTG1, CANX, DENND1A, ZBTB38, PCBP3,
ARHGAP35, FBN1, TWIST2, SKAP2, SLC41A2, RAI14, LARS1, EPAS1, NR6A1, ERRFI1, ASAP1, CALR, HM13, FGFR1, KIAA1217, MTSS1, PDE8A, N4BP2L2, VMP1, ARHGEF10, DYNC1H1, TANC2, ARRDC3, STK10, CLIP2

Decreased expression (100):
FN1, NDRG1, MT2A, SPARC, GAPDH, COL1A1, ZNF292, GOLGA4, STAT1, COL6A1, ITGB1, TMSB10, HLA-B, ZEB1, CD44, SERPINE1, ANGPTL4, FNDC3B, TGFBI, COL6A2, SETD5, RBM39, CENPF, ANLN, NUCKS1,
HIF1A, MSN, FRMD4A, COL1A2, PTMA, KMT2E, PGK1, PRRC2C, IFI6, TBL1XR1, SMC4, XPO1, RPS2, RICTOR, WSB1, TGM2, GLIS3, TOP2A, CALD1, TFG, RBPJ, PUM2, MBNL1, PALM2AKAP2, MAP4K4,
DIAPH3, SEC24D, LRRFIP2, MAP3K2, ANKRD11, NAP1L1, MKI67, TPT1, WAC, CALM2, GLG1, HP1BP3, CLTC, TRA2A, SPAG9, DSTN, CDC73, ZC3HAV1, PTPN12, CAPZB, TIMP1, LOC102724023, DCBLD2, ZFAND3, RPS19,
BCLAF1, RPL35A, COL5A3, PTPN1, RPS6, RAD21, UBA6, ACTR2, PNISR, TRA2B, RNF24, CTSB, BRWD3, NCKAP1, UBR5, CENPE, LUC7L3, SEPTIN7, MACF1, PSMD14, IL1B, SLC20A1, MYH9, WNT5A, ELL2
